# MAP3K1 knockdown 96h HEPG2

Organism: Homo sapiens
Source: Enrichr library L1000 Kinase and GPCR Perturbations
Set type: genes differentially expressed after knockdown, knockout, mutation or overexpression of the named gene
Resource: https://clue.io/

Up-regulated or higher (300):
ABCB11, ABCB4, ABCC8, ABHD14A, ACKR5, ACSM5, ACTA2, ACTG1, ADAM20, ADRA1B, ADRB3, AGGF1, AGRP, AKIRIN2-AS1, ALDH7A1, ALG13, AMELX, ANAPC10, ANKS1B, APEX2, APOC3, ARMC8, ARMCX5, ASIC3, ASMTL-AS1,
ASPSCR1, ATP6AP2, ATXN2L, ATXN8OS, BANF1, BIN3-IT1, BLZF1, C8B, C9orf40, CA5A, CA6, CADM4, CALCA, CARD8, CATR1, CC2D2B, CCDC30, CCL16, CDC123, CDH20, CDON, CETN3, CFHR2, CFHR5, CHP2,
CHPF, CHRNB1, CHRNE, CMKLR2, CNR1, CPLX2, CPN2, CRAT, CSPG5, CTBS, CYLC1, CYP11A1, CYP4F11, DDX28, DDX51, DGKE, DHRS7B, DHX29, DIAPH2, DICER1, DMAC2L, DRD5, DUT, E2F4, EED,
EIF1, EMID1, ERCC8, ESR1, EWSR1, EXOC7, EYA4, FADS2, FARP2, FASTKD2, FBXO4, FCGR2C, FGF23, FLJ20712, FMO5, FN3KRP, FOXA2, FOXD3, FOXO4, FUS, FUT7, G3BP1, GCFC2, GDNF, GGCX,
GK, GLUD2, GPATCH1, GPR132, H2BC10, H2BC4, HAP1, HBB, HCFC1, HDAC11, HEBP1, HELZ, HES2, HEXA-AS1, HLA-C, HOXA3, HSD17B8, HSF2, HSPE1, HUWE1, ID2, IFNB1, IFT70A, IL17A, IL1A,
INHBE, INPP5A, KCNA2, KCNIP1, KIAA0485, KIF14, KNL1, KRT36, KRT84, LAMC3, LCAT, LCMT2, LCP2, LFNG, LINC00328, LLGL2, LMNB1, LOC100127886, LOC100129648, LOC100131298, LOC57399, LOC647070, LPAR1, LRP3, LRRC3,
LRRC37BP1, LSM4, LYZL6, MAGEB3, MAGEB4, MAP2K4, MAP3K13, MAP4K4, MAP7D3, MBL2, MCF2, ME1, METTL2B, MGAT4C, MLC1, MRPL22, MRPL4, MS4A5, MST1L, MYCL, NCBP1, NCOA4, NDST3, NDUFA13, NDUFB6,
NMB, NMRK2, NR6A1, NSL1, OBSL1, OGFOD3, OGFRL1, ONECUT2, OR7C1, P2RY1, PADI3, PCSK2, PDCD5, PDIA3, PDPR, PDX1, PFKFB4, PHLPP1, PKN2, POLA1, POLR2D, PPEF2, PPP1R17, PPP2R3B, PRDM1,
PRICKLE3, PROX1, PRPF3, PRPF4, PRR11, PRR34, PSAT1, PSKH1, PTTG3P, PWAR5, QKI, RAB9A, RARS2, RBM26, RFXAP, RGN, RING1, RMI1, RNASEH1, RNF6, RO60, RPA2, RPIA, RPL10, RPL10A,
RPL21, RPL39L, RPRM, RPS14P3, RPS29, RPS3A, RPS6KB1, SARDH, SEH1L, SEPTIN9, SERPIND1, SIM1, SLC1A6, SLC25A30, SLC25A6, SLC30A10, SLC38A3, SMAD5, SNHG20, SNORA21, SNTB1, SNX17, SPATA1, SPATA6, SRSF11,
SSX7, STAMBPL1, SULT2A1, SUMO3, SUPT4H1, SYMPK, SYNE2, SYNGR2, SZRD1, TBCD, TFAM, TFR2, TGM3, THAP9, THOC1, TIMM10B, TIMM8A, TK1, TMEM8B, TPT1, TRMT9B, TSR1, TTC1, TTPA, U2AF2,
UBA52, UBL3, UCHL5, UGGT1, ULBP1, VAV3, WSCD1, XIAP, XYLB, YIPF2, ZBTB40, ZBTB7C, ZCCHC10, ZCCHC4, ZFY, ZFYVE16, ZIM2, ZNF136, ZNF146, ZNF208, ZNF480, ZNF492, ZNF614, ZP2, ZSCAN12

Down-regulated or lower (300):
AANAT, ABCC1, ABCC10, ABL2, ACAP2, ACKR2, ADAM17, ADCY1, ADGRE2, ADGRE3, ADGRE5, ADRB2, AFF3, AHCYL1, AHNAK, AKAP4, AKAP5, AKT3, ALPG, ANKFY1, ANKLE2, ANXA13, AOC2, APBB1, AQP2,
AQP6, ARHGEF4, ARHGEF40, ARSA, ASPA, ATOSB, ATP2A2, ATP6V0D1, BABAM1, BAZ1A, BAZ2A, C3orf36, C8ORF60, CACNA1G, CACNG5, CAPN1, CASR, CDCP1, CDKN2A, CEACAM21, CEMIP2, CFAP46, CHD3, CHD4, CHD5,
CHD9, CHMP2B, CHST3, CHST4, CLDN18, CLSTN2, CLUHP3, COL17A1, COL8A1, CPNE6, CRMP1, CRX, CUBN, CXCL2, CYCS, CYTH1, DAB1, DCAF10, DDX23, DEDD, DHRS12, DHX34, DNAAF8, DNAJC4, DNM1,
DOCK6, DPEP3, DSG2, DST, DUSP21, DVL3, DYNC1LI2, EEIG1, ELN, ELOB, EMILIN2, F2RL2, FAM182A, FBXO41, FEZF2, FGD6, FGF4, FLT3LG, FLT4, FN1, FOSL1, FOSL2, FOXL1, FRS3, FXYD5,
GABARAPL3, GABRA3, GABRG3, GAL3ST4, GALNT6, GALR3, GATA2, GFOD2, GLI3, GLYAT, GNPTAB, GOSR2, GPR107, GSTA3, HCRTR1, HDAC3, HEYL, HFE, HIC1, HIP1R, HMGA1, HMGXB3, HOXD9, HSD17B14, HSPA4,
HTR7, HYAL2, IGF1, IHH, ILK, ILKAP, INSR, INTS1, IPO8, IQGAP1, IRGQ, ITPR3, JADE2, JPT2, KBTBD4, KDM8, KHNYN, KIAA0753, KIFC3, KLF17P1, KLF5, KLHL1, KLHL21, KPNA6, KRT3,
KRT38, KRT8, KSR1, LAMA4, LAMB4, LARP1, LIMK1, LMNA, LOC157627, LOC282997, LOC92249, LRRN2, MAP3K12, MAPK11, MAPK8IP3, MAPKAPK2, MAST2, ME3, MGAT3, MMP24, MPPED1, MVP, MYCT1, MYH13, NCS1,
NHLRC2, NOL6, NR2E3, NUMB, ODZ3, OLFML2B, OR1F2P, OR1G1, OR2H1, OR5I1, OR7E19P, OR7E47P, PAOX, PCBP3, PCDH1, PDE3A, PDE4C, PDE7B, PDGFB, PERP, PFKFB2, PGAP4, PGLYRP1, PIK3C2G, PIP5K1C,
PLA2G5, PLSCR3, POU6F1, PPFIA4, PPP1R12B, PRELP, PRKACG, PRRC2B, PRSS21, PSMB6, PSMD11, PSMD7, PTH1R, PTPRS, RAB26, RAB36, RAD51D, RAI1, RALGAPB, RASL10A, RASL11B, RASL12, RBBP6, RBBP8, RDH8,
RFX3, RHBDF2, RHBDL1, RNF187, ROBO4, RORB, S100A4, SAA3P, SAMD14, SARS1, SBSPON, SCN2B, SEC22A, SEMA3D, SEMA3F, SEMA4A, SEMA4F, SGCD, SIGLEC8, SLC12A3, SLC16A8, SLC22A6, SLC22A8, SLC25A40, SLC26A1,
SLC34A1, SLC35F6, SLC75A1, SLITRK5, SMG6, SMURF1, SNCB, SNCG, SNTB2, SNX29, SP100, SPIDR, SPMAP2, SPSB1, SSTR4, SSTR5, STK25, STN1, STUB1, STX1A, SYBU, SYK, TCL6, TCN2, TDRD3,
THAP4, THRA, TLE1, TMEM184B, TNFSF8, TNNT1, TOLLIP, TPPP, TRDMT1, TRIM2, TRPC7, TSR3, TUG1, TUT1, UBE3B, VPS33B, VPS41, WDR37, WNT2B, ZBTB17, ZDHHC17, ZNF205, ZNF324B, ZNF512B, ZNF768
